Gene list: LJP009 HT29 24H-CGP-60474-0.04
Species: Homo sapiens
Database: Enrichr library LINCS L1000 Chem Pert
Set type: genes differentially expressed after treatment with a drug or compound
Resource: https://clue.io/

Up-regulated or higher (100):
PLAT, IL6, ZDHHC11, SAT1, XYLT1, RBP1, ECM1, SECISBP2L, CCN2, PDK4, IFI6, FAM107A, LGALS1, KLHL24, INPP5F, DYNC1I1, SPEN, EGR1, LDOC1, UCHL1, LBH, GADD45B, FOS, DYNLT3, ADD3,
XAF1, IL6ST, ISG15, NTS, ID4, CERS6, COL5A2, RNMT, RGS16, TMSB15A, FOSB, FGFR3, PCDH17, NR4A1, CTSL, MAGEB2, TRIB2, TSPAN7, CXCL8, SMYD3, TCEAL9, DUSP10, ABAT, MT1E, AMFR,
QPCT, CLDN10, GSTP1, SF1, EDNRA, PALLD, GDF15, NR4A2, CYFIP2, IKZF1, PPFIBP1, NPTX2, INHBA, NR4A3, NPIPB3, RAMP1, ZNF264, MT1H, CLEC11A, H2AC25, ALDH6A1, EIF5A, TNNT1, MT1F, MSLN,
NID2, STC1, SORD, SYT1, AGR2, COL11A1, APOLD1, MT1M, TCF4, ANKRD10, GHR, ITM2C, KLF9, SPON1, MT1X, MEG3, MT1G, SQOR, GPM6A, FOLR1, CCN1, NCAM1, SNX10, TNFAIP3, OLFM1

Down-regulated or lower (67):
KRT14, LBR, POU2AF1, HOXA10, CDK1, KCTD12, AKR1C3, CA1, ATP1B1, HSPA8, MKNK2, HBD, KRT6B, RNPS1, CLTC, AUTS2, IGKC, ITGB1BP1, UBE2I, RASA1, IGHD, YBX3, KRT23, GABRP, STAB1,
CDC20, RRM2, IVNS1ABP, HEATR1, XPO7, ELF5, IGL, GRWD1, AKR1B10, PCNA, CXCL12, CDC25B, CEACAM1, HPGD, ANXA3, MARCKS, PUF60, CCNB2, JMJD6, TM4SF1, AKR1C2, CEP57, EPB41L4B, AKR1C1, SEMA3C,
CD164, PADI2, NUP62, PTPN12, KRT15, NR1H2, CD24, CCNA2, CX3CR1, TASOR2, DKK1, LTF, S100A7, S100A9, DIPK1A, FCGBP, TLE1
